# VU-0415374-1

Organism: Homo sapiens
Source: Enrichr library LINCS L1000 Chem Pert Consensus Sigs
Set type: genes differentially expressed after treatment with a drug or compound
Resource: https://maayanlab.cloud/sigcom-lincs/#/Download

Up-regulated or higher (248):
ACAA2, ACP6, ACSL1, ACTG2, ADGRL2, ADO, AFP, AGR2, AGT, AK4, AKR1B10, AKR7A2, AKR7A3, ALB, ALDH1B1, ALDOB, AMBP, AMMECR1, AMT, ANXA6, APOA1, APOA2, APOB, APOC3, APOD,
APOH, APOLD1, AQP9, ARG1, ASCL1, ASNSD1, ASPH, ATP1A2, ATP8B1, AZU1, B9D1, BAX, BCHE, BEX1, BPHL, BPI, C4BPA, C7, CASP2, CAST, CCL20, CCNE2, CCNF, CD209, CDH1,
CEACAM1, CEACAM6, CEACAM8, CEP57, CES1, CETN2, CHCHD7, CHD8, CHMP4A, CHRDL1, CLC, CNN1, COL21A1, COL4A3, CP, CPA3, CPB2, CPS1, CTSC, CTSV, CXADR, CXCL1, CXCL5, CXCL8, CYP4F3,
DACH1, DCAF16, DDAH1, DDX3Y, DDX42, DEFA4, DEFB1, DES, DHCR24, DHRS2, DLK1, DNAJB6, EIF1AY, EIF4A3, ENC1, EPHX1, EPN2, ERI2, ESRP2, FAM107A, FGA, FGB, FGG, FGL1, FKBP10,
FLNA, FUS, G0S2, GABRP, GATM, GC, GGCT, GLUL, GMDS, GPM6B, GPX2, GREM1, GSE1, GSTA1, GSTT1, HAL, HIP1R, HLF, HMGB3, HMGCS1, HNMT, HOPX, HP, HPRT1, HSD17B7,
IDI1, IGFBP4, IL17RB, ITIH2, KDM5D, KHK, KPNA2, KRT19, KRT8, LCAT, LCN2, LEFTY1, LGALS4, LLGL2, LMAN1, LPCAT1, MBP, MCAM, MEIS1, MMP8, MPC1, MPO, MRS2, MS4A3, MTTP,
MUC16, MUC5AC, MUC5B, MYH11, MYL12B, NBPF10, NCAM1, NEBL, NFATC3, NFIB, NKG7, NMRK1, NOTCH2NLA, NR2F1, NR2F2, NR2F6, NSDHL, NUP85, OLFM1, OLFM4, ORM1, OSBPL1A, OXA1L, PAH, PALLD,
PER2, PFKL, PID1, PIPOX, PLK1, PLLP, PLN, PNN, PNPLA3, PON2, PPIF, PRDX2, PRG2, PROM1, PTPRN2, RAP2A, RBP4, REG3A, RELN, RNASE3, RNF167, RPL10, RPS4Y1, RRM2, S100P,
SAA4, SALL2, SCG3, SCNN1A, SEMA3A, SESN1, SETBP1, SHCBP1, SIGMAR1, SLC6A14, SNRPD1, SPINK1, SQLE, SRGN, SSR4, STC1, STX1A, SUV39H1, TCN1, TF, TFF1, TFF3, TGFBR2, THBS4, TLR4,
TM4SF1, TM4SF4, TMC5, TMEM231, TOX3, TRIM24, TSPAN8, TTC19, TTR, TUBB2A, TXNL1, TYRP1, UBQLN2, UGT2B4, USP36, VDAC3, VPS4B, VTN, WASL, WDR7, WFDC1, ZBTB16, ZCCHC2

Down-regulated or lower (241):
CD200, DNAJB1, DPYD, FZD6, CTSB, HSPA6, ID3, CLIC4, FLOT1, ST3GAL5, CLDN4, ZNF43, CCNG2, ISG20, PXDN, TSC22D1, KLF4, CYB5R2, LCP1, ABCC1, CDKN1C, NUPR1, TFPI2, CXCL11, LPAR1,
ELK3, AIM2, CYP27B1, BASP1, IFITM1, AMIGO2, CTDSP2, EMX2, LRRC31, VPS28, GPNMB, SPINT2, UBE3B, NEFH, SOCS1, PLPP1, TPD52L1, SLC1A3, CAPNS1, GLB1, GBP1, CHST11, PPP1R15A, EMP3, ID1,
TMEM147, SMAD1, P3H2, GIMAP6, ANKRD10, RSAD2, DNM1L, GRIA2, TIPARP, QPCT, CLIC5, TRAF3IP2, CA2, MYL6B, TMEM158, CD86, LGALS2, IFNGR2, PTP4A3, WBP1L, CDK4, HTATIP2, BEX4, TMPRSS2, NR3C1,
BMP7, AKAP12, NDFIP1, GIMAP4, HLA-G, SOX17, IFI27, TAC1, GALNT7, BMP2, HSPA8, CTNND1, HLA-B, PRKD3, DST, EPYC, SLC31A2, DSE, TRAF5, TFEC, BCAT1, PDE10A, FOSL1, HMOX1, DEPP1,
EIF2S2, TNFSF4, NMU, MDFIC, ZEB1, PSMB9, SLC7A7, HLA-DOB, ABHD4, LRRC15, CRIP1, IFI16, PKD2, RNH1, MMP7, HLA-C, ASNS, GMPR, MTUS1, NNMT, ADM, RUFY3, TNFAIP3, LOX, ACVR1,
MFAP2, POLD4, PFKM, DNAJA3, LDHB, GULP1, MME, KIF2A, TENM3, PCP4, HOXB2, JUNB, TNFSF10, ELMO1, FOLR1, ARG2, CHST15, LARP6, CXCL10, DYNC1LI1, SSBP2, FOXD1, PSMD2, ABCC4, IL2RG,
WTAP, PLBD1, DBN1, MAP7, FGL2, CYP1B1, NLRP2, CDKN1A, MDK, RRAS2, HERC5, LIMS1, SLC26A2, BAG3, MALL, SERTAD2, ST14, GALNT12, ATF3, IER3, TNFAIP8, CHI3L2, LPAR6, PSMD6, LEF1,
IGFBP6, TCL1A, NFE2L1, ACKR3, PRKAR2B, ADAMTS1, TMEM140, LAMA4, FEZ1, AXL, HOXB6, GNAS, YES1, SPOCK1, CASP10, HOXB7, NRN1, BCL2L13, NRCAM, ALOX5, HOXC6, SIDT2, CPB1, GSTP1, METTL1,
MSX1, NKX3-1, MAGEA4, CTSZ, MSL1, UCHL1, TLK2, HLA-F, SERINC5, MN1, RNF6, MFAP5, TSPAN31, CD38, LAMP3, MAP3K7CL, POSTN, SOD2, POLR2I, F13A1, CDCP1, SNX10, RHOH, PENK, FXYD5,
ODC1, ACP2, MEOX2, STAP1, WDR1, CAPN2, ZFAND5, PSAP, PRAME, CEBPG, LHFPL2, HOXB13, VCAM1, PLA2G2A, WSB2, CCDC86
